ATG2B
Homo sapiens, CM4AI KOLF21J CRISPRi Gene Perturbation Atlas, Harmonizome

Up-regulated genes (281):
AAK1, ABCG4, ABHD15, ACAD11, ACRBP, ADAT3, AGXT2, AKT2, ALDH1L1, ALG11, ALS2CL, ANKRD63, ANXA10, APLN, ARHGEF33, ASCL2, ASTL, ATOH1, ATP13A4, AZU1, BAHCC1, BMP8B, C6orf118, C9orf72, CACNA1S,
CAGE1, CAPN9, CATSPER4, CATSPERQ, CCDC13, CCDC17, CCNA1, CD48, CDH1, CDH5, CFAP126, CFAP206, CFAP47, CFAP99, CHI3L2, CHRDL2, CIST1, CLTRN, CLXN, CNGB1, CNR2, CORO1C, COX15, COXFA4L2, CSF1R,
CSMD3, CST4, CTSF, CYGB, DDX4, DESI2, DNAJB13, DRC1, DRC4, EBF4, EGFL6, EIF2B2, ENDOG, EPPIN, ERCC3, ERP27, ERVW-1, FAM135B, FAM185A, FAM9C, FBLN2, FBXO15, FCGBP, FER1L6, FHIT,
FIMP1, FLVCR1, FOXN4, G0S2, GABRA4, GBX2, GCSAM, GFRA3, GH2, GIN1, GMFG, GMPR, GNB1, GPAT3, GREM1, GRIN2C, GUCA1C, H2BK1, HCRTR1, HIPK4, HNF1A, HSPB8, IDS, IGFBP7, IL1A,
IRX2, ITGB3, IVD, IZUMO4, JSRP1, KAZALD1, KHDC3L, KIF3B, KLK11, KLK14, KRT222, LANCL2, LENG9, LGSN, LHFPL1, LIMS1, LMO2, LOX, LPP, LRRC32, LRRC38, LRRC61, LTB, LURAP1L, LYL1,
MAMLD1, MAP3K7CL, MEIG1, MFAP4, MFNG, MMP3, MOGAT3, MROH7, MRPS2, MS4A15, MT1M, MYO16, NADSYN1, NARF, NDST2, NEU4, NGFR, NIPAL4, NPHS2, NPIPA6, NPIPA9, NT5C1A, NT5DC4, NUDT18, NXNL1,
OCM, OIT3, OPTC, OR2A12, OSTM1, OTOGL, OVGP1, P2RX1, P2RX3, PAQR9, PATJ, PCDHB9, PCDHGA3, PCDHGA5, PCDHGA7, PCDHGB1, PCDHGB7, PDE1B, PENK, PEX1, PGC, PHYHIP, PIERCE2, PINLYP, PITX2,
PKP3, PLEK2, PLEKHF1, PLIN1, PLS3, PODN, POLR2J2, POPDC3, POTEF, POU2AF3, PPARGC1A, PROC, PRODH, PSTK, PTPRQ, R3HDML, RAB17, RAB36, RALGPS2, RASAL3, RASD1, RBP4, RCN1, RCSD1, RELN,
RHCE, RHCG, RNF113B, RPEL1, RPUSD4, RRAGC, RSPH10B, RSPH10B2, RSPH4A, S1PR1, SAA1, SCAMP1, SCAND1, SCD5, SCEL, SCRT2, SDR9C7, SERPINB1, SIGMAR1, SIRT4, SLC25A13, SLC26A1, SLC26A9, SLC28A2, SLC45A2,
SLC46A3, SLC6A1, SLC7A13, SLC9B2, SLCO1C1, SMIM35, SNW1, SNX8, SPAAR, SPADH, SPATA6L, SPHK1, SPMIP7, SPTBN5, STEAP4, STOML3, STT3B, TADA1, TAF7L, TAFA4, TARS2, TCL1A, TEX11, TEX29, TEX38,
TEX46, TGM6, TLCD2, TMED7, TMEM120B, TMEM225B, TMEM272, TMEM40, TNMD, TOM1L2, TRIM77, TTLL9, TZMP1, UBA7, UNC93A, UPK1A, VAC14, VAX2, VIT, VN1R1, VPREB3, WDR75, WFS1, ZBED6, ZBTB33,
ZFYVE28, ZNF324B, ZNF556, ZNF599, ZNF835, ZPLD1
